Gene set: RBM38 NA knockdown GSE87710
Species: Homo sapiens
Database: Enrichr library RNA-Seq Disease Gene and Drug Signatures from GEO
Study: GSE87710
Set type: genes differentially expressed between conditions of a GEO RNA-seq study
Resource: http://www.ncbi.nlm.nih.gov/geo/

Up-regulated or higher (497):
ABCB10, ABCC4, AC010970, AC013461, ACTB, ACTG1, ADAR, ADD1, ADD2, ADIPOR1, AEN, AFF1, AKAP8L, ALDOA, ANK1, ANKH, ANKRD27, ANKRD9, ANP32B, AP1B1, AP2B1, AP2M1, AP3D1, APLP2, ARF1,
ARF4, ARG2, ARHGEF12, ARHGEF2, ARRB2, ARRDC2, ASAH1, ASAP1, ASNS, ATF4, ATG13, ATP1A1, ATP5F1B, ATP5F1E, BBC3, BMP2K, BRD4, BSG, BTF3, BTG2, C9orf78, CALCOCO1, CALR, CAPN1, CARS1,
CAT, CCDC71L, CCND3, CCNG1, CCNI, CD36, CDC27, CDH1, CEBPG, CENPF, CHPT1, CHST2, CITED2, CKAP2, CKAP5, CLIC4, CLK3, CLTC, CMBL, CNOT1, COPA, CORO1C, CPOX, CREBBP, CSDE1,
CSNK1A1, CTDSP2, CTNNA1, CTSB, CTSL, CYB5R3, CYBRD1, DAP, DCAF11, DDI2, DDIT4, DDX17, DDX5, DDX6, DENND4A, DIAPH1, DMTN, DNAJC8, DNM2, DYNC1H1, E2F4, EEF1A1, EEF1D, EEF1G, EEF2,
EHBP1L1, EHD1, EIF1, EIF2AK1, EIF2S2, EIF3B, EIF3C, EIF3L, EIF4A1, EIF4B, EIF4EBP2, EIF4G1, EIF4G2, EIF4H, EIF5, EIF5A, EMC3, ENDOD1, ENSA, EP300, EPB42, EPOR, EPRS1, ESPN, ETF1,
FAM117A, FAU, FAXDC2, FDFT1, FECH, FHDC1, FIS1, FKBP8, FTH1, FTL, FURIN, GABARAP, GADD45A, GALNT10, GALNT2, GANAB, GAPDH, GAPVD1, GARS1, GCLC, GDE1, GDF15, GFI1B, GLRX5, GLUL,
GMPR, GNA12, GNAS, GOLGA4, GPCPD1, GRINA, GTF2IP4, GTPBP2, GUCD1, GUK1, GYPC, H1-0, H1-2, H3-3A, H3-3B, HADHA, HBA1, HBA2, HBBP1, HBD, HBG1, HBM, HDGF, HDLBP, HECTD1,
HECTD4, HERC1, HK1, HMBS, HMGB1, HMGN2, HNRNPA1, HNRNPA2B1, HNRNPC, HNRNPK, HNRNPU, HNRNPUL1, HPS1, HSP90B1, HSPA5, HSPA8, HSPA9, IARS1, IFIT1B, IGF2BP2, IL6ST, INPP5D, IQSEC1, IRF2BP2, ISCA1,
JAZF1, KANK2, KCTD20, KHNYN, KLF1, KLF13, KLF3, KLHDC8A, KLHDC8B, KPNA6, KTN1, LARP1, LGALS3, LMNA, MACO1, MAN1A1, MAN2A2, MAP1LC3B, MAP2K2, MAP4K4, MAPK1, MARK3, MARS1, MATR3, MAZ,
MBNL1, MBNL2, MCM3AP, MCM7, MDM2, MED13, MICAL2, MIMS2, MKI67, MLXIP, MORC3, MOSPD1, MT-ATP6, MT-CO1, MT-CO2, MT-CO3, MT-CYB, MT-ND1, MT-ND2, MT-ND3, MT-ND4, MT-ND4L, MT-ND5, MT-ND6, MTHFR,
MTRNR2L1, MTRNR2L12, MTRNR2L8, MXI1, MYBL2, MYH9, MYL6, NACA, NAP1L1, NARF, NARS1, NCAPD2, NCOA1, NCOA4, NDEL1, NFE2, NFE2L2, NFIA, NFIX, NPIPB5, NPM1, NPRL3, NR1H2, NRBP1, NRDC,
NUCLEOLIN, NUDT4, NUMA1, NUSAP1, OAZ1, OPTN, OSBP2, OTUD5, PABPC1, PCBP2, PCM1, PCNT, PFDN5, PFN1, PHOSPHO1, PI4K2A, PIP4K2A, PKD1, PLCL2, PLEK2, PLIN2, PNKD, PNMA1, PNP, POLR2A,
PPP1R15A, PPP1R9B, PPP2R5B, PRDX2, PRDX5, PRDX6, PRPF8, PRRC2A, PSME1, PSMF1, PTK2B, PTMS, PTP4A2, RAB10, RACGAP1, RACK1, RAD23A, RANBP10, RAP1GAP, RB1CC1, RCL1, RFFL, RHAG, RHCE, RHD,
RIOK3, RIPOR3, RNF10, RNF187, RNF19A, RNF40, RO60, RPL10, RPL11, RPL13, RPL13A, RPL14, RPL15, RPL17, RPL18, RPL18A, RPL19, RPL21, RPL24, RPL26, RPL27, RPL27A, RPL28, RPL29, RPL3,
RPL30, RPL31, RPL32, RPL35A, RPL37, RPL39, RPL4, RPL41, RPL5, RPL6, RPL7, RPL7A, RPL8, RPL9P8, RPLP0, RPLP1, RPLP2, RPS10, RPS11, RPS12, RPS14, RPS15A, RPS17, RPS18, RPS19,
RPS2, RPS23, RPS24, RPS25, RPS27, RPS27A, RPS3, RPS3A, RPS4X, RPS5, RPS6, RPS7, RPS8, RPSA, RTN3, RUNDC3A, RXRA, S100A10, SACK1D, SARS1, SEC14L1, SEL1L, SEMA7A, SERF2, SESN2,
SET, SF1, SF3A1, SF3B1, SFPQ, SH2B3, SH3BGRL3, SH3GL1, SKP1, SLC1A5, SLC25A3, SLC25A37, SLC25A39, SLC25A6, SLC30A1, SLC3A2, SLC40A1, SLC4A1, SLC6A9, SLC7A1, SLC7A5, SMAP2, SMC4, SNRNP200, SPECC1,
SPEN, SPTB, SREBF2, SRRM2, ST13, STAG2, STK24, STOM, STX2, TAB3, TAL1, TANGO2, TARS1, TCEA1, TCF3, TESC, TFDP2, TLE5, TLN1, TMBIM1, TMBIM6, TMOD1, TMT1A, TNS1, TOP1,
TOP2A, TPT1, TPX2, TRAK2, TRANK1, TRIB3, TRIM10, TRIM58, TSPAN5, TUBA1B, TXNIP, UBA52, UBE2D3, UBE2V1, UBR4, UBTF, UBXN6, UCP2, UROD, USP15, USP32, USP7, VCL, VDAC2, VTI1B,
WAC, WASF2, WBP2, WDR26, WNK1, WWC3, XPO7, XPOT, XRCC6, YARS1, YBX1, YBX3, YPEL4, YWHAE, YWHAH, YWHAQ, YWHAZ, ZBTB4, ZFP36L2, ZFP91, ZNF217, ZNF451

Down-regulated or lower (496):
FBXO30, SPG21, KLC3, PLEKHB2, SLC71A1, TMSB4X, TRPV2, TUBB, TMEM245, PRMT6, HDAC2, B4GALT3, SLC6A19, SERTAD3, CEP76, C9orf40, PINK1, IRF3, ZNF165, SECISBP2L, ZKSCAN8, MOB1A, RPS4Y1, DNAJA4, H2AZ2,
GFUS, KLHL21, HACD2, OSGIN1, HSPH1, GID8, SLAIN2, MBOAT2, NR1D1, PSMA2, TMEM140, HTRA3, LAMTOR3, TPP1, TRIP12, KBTBD2, FBXW11, UFC1, MKNK2, PTGES3, STX6, KIDINS220, GALNT5, SHISA4, CA8,
CLIP1, EPN2, REEP3, RENBP, KIAA0232, XK, FAM13A, AMDHD2, SLF2, TIPARP, OGFRL1, ATP6V1A, MZT1, OTUD1, IDE, ACTR10, GNA13, BNIP3L, RELN, TMUB2, SEC62, NRARP, RNPS1, SPPL3, GYPB,
SLX1A, ZSCAN16, ATP6V0E1, BLVRB, RHOA, SELPLG, GCH1, NAB1, DNAJA1, ELOF1, GABARAPL2, TENT5C, C8orf88, LPIN2, NPTN, LNX2, ECSIT, UBFD1, FEM1A, SATB1, WASH7P, SPTA1, MPC2, SERINC1, SLC18B1,
SHOC2, MAFK, TXNRD1, SLC25A51, INPP5K, MICAL2, KLHDC10, CEPT1, PPDPF, OXSR1, BAG1, PTPN4, EXOC6B, NIPSNAP3A, DEDD2, RGS10, MED13L, ATP6V1C1, ARF6, HIPK3, PLBD2, CUL4A, ARHGAP19, ZMAT2, HEMGN,
BTG3, NAPRT, CELF1, SLC35F6, ARL6IP1, NEURL1B, SYNRG, GPD2, BBS12, SLC2A14, NUB1, WWP1, ERBIN, TFPI, ATF5, HSP90AA1, ZC3HAV1, CDC42, SLC38A2, TMEM158, ARRDC3, KPNA3, ST7, UBE2B, EVPL,
NR4A2, CISD2, ATP6V1D, RNF14, CACUL1, PCMTD2, R3HDM4, MAFG, PMAIP1, MKRN1, RORA, PROS1, CHIC2, SLC2A1, EIF5A2, MGLL, TERF2IP, B4GALT1, CR1, RABGGTB, RAB5A, RNF123, GPX1, FAM234B, SKAP2,
NAPB, SQSTM1, EPB41L2, ELF4, LIN54, CHPF2, CBR1, RETREG2, SDCBP, HMGB2, OSER1, SLC16A1, FMR1, PNRC1, MST1, KCNJ12, ZFAND5, GSR, ERMAP, BECN1, TUSC2, DST, GSKIP, SMG7, RMND5A,
FRG1, ELL3, TANK, EIF1B, KAT2B, SAT1, ABHD2, ISCU, GLE1, GPSM2, MAT2B, DOCK11, PSAP, YPEL5, MAP1A, CCNG2, SCPEP1, ITM2B, BSPRY, WWP2, DCAF6, GSDMB, CACYBP, GSPT1, EIF1AY,
GALNT4, TMEM167B, NRAS, GET4, CH17-431G21, P2RY1, RIMKLB, SGTB, OR2W3, SLC25A46, FOXO3, TSPAN18, RP11-382A20, PHF2, CCNDBP1, RPIA, MRFAP1, UBAP1, BIRC2, STAT6, FNBP1L, TDP2, AFTPH, SHISA5, SELENOT,
NAA50, PTMA, ORMDL3, DEPDC1, CBX3, ANKRD53, MYL4, XPO4, IBA57, HEXIM1, RAP2B, CMPK1, PLD6, VPS50, MFSD2B, HSD17B11, AIFM2, HBE1, CLASP2, FRMD8, RNF38, BAZ2A, FZD5, DCAF10, SCAMP2,
KDM5D, CTIF, PPM1A, MAP2K3, XRN1, CDC34, DCAF12, UHMK1, NOAZFP, KRT1, OPA1, AMD1, TMEM14B, RMI2, YIPF6, SAMD9L, ALAS2, TMED10, GTF2H1, ATP6V0D1, MSRB1, ZNF385A, LAMTOR5, RAB18, SDSL,
TNK2, ATG9A, RTN4, MAPK9, LRP1, PIM1, TDG, TSPAN31, CA2, MFSD6, UGCG, CH17-258A22, ATP7A, PTPRF, MTPN, NSUN3, BPGM, SIAH2, TBC1D3, MVP, CPEB1, TALDO1, OAZ2, EPB41, LANCL3,
FAM53C, MYLIP, RTCA, EIF3CL, H3C10, RASGRP3, PCGF5, ENO2, ULK3, KRT13, PLEKHA3, MBNL3, RGS3, PLAA, NAP1L5, PKDCC, CD2AP, TMPPE, RBM38, TACC1, PRDX1, PBK, RSAD2, IRGQ, RP5-1022E24,
PKP1, SPSB3, PRCP, UBB, NDUFS2, ATP6V0C, TRIM21, ATF7IP, PPP1CB, WASH5P, NCEH1, ZFP36, GADD45B, GABPB2, MAP3K7, MED24, MLLT3, LARP4, TBL1XR1, NEDD1, RAB6A, HIF1AN, RNF11, ZFAND6, DERL1,
LAMP2, TBCEL, ARL4A, FOXJ2, CREG1, EMP3, IDS, FBXO9, ZNF271P, GNAI3, PIM3, ALKBH6, C1orf116, ILRUN, RRAGC, PGM2L1, TMEM63B, CNPPD1, SAMD9, TMCC2, KDM7A, HSPB1, NET1, PABIR2, FOXO1,
FBXO7, TRMT1L, FO538757, EGLN2, ATXN7L3, TSKU, SRRD, USP9X, GNS, GPR146, B2M, GYPA, MOB1B, SMC2, UBN2, TFDP1, BCAM, SFRP2, CDKN2D, RHNO1, BRI3, ECPAS, CCDC117, DAZAP2, BCL2L1,
HLA-A, NME4, ASH2L, YOD1, CDK4, REEP4, ALKBH5, UBE2H, CD82, EPG5, ARG1, XG, CSTB, TMC5, PCMTD1, RPS6KA1, IFI30, PIK3R1, TBC1D3L, GET3, GALNT6, B4GALT5, NECTIN1, KIAA0930, HMOX1,
CLPTM1L, MED28, ARPP19, ACP5, HSPA1A, TFRC, KCTD5, TCEANC, RAP1GDS1, C6orf62, HSPA13, TMEM9B, NUP58, EIF3A, HSPA1B, E2F2, ISCA2, KIF26A, TANC2, CCDC28A, SNCA, HSD17B13, CRKL, UBC, CMTR2,
SH3GLB1, TMEM167A, STK17B, KREMEN1, CDIP1, CA1, ZFY, OSR2, DYRK1A, FEM1B, UBE2O, AMFR, EIF4E, CMAS, SLC35A2, CHORDC1, DDX3X, PPP3R1, IRF2, DAAM1, TTC1
